Gene list: GSE200189,GSE200255 1 V 5 COCAINE MOUSE
Species: Mus musculus
Database: Enrichr library RummaGEO DrugPerturbations 2025
Study: GSE200189, GSE200255
Set type: genes differentially expressed after treatment with a drug or compound
Resource: https://rummageo.com/

Down-regulated or lower (5):
Eps8l1, Gpr101, Rimklb, Rps18, Tmc4
